Organism: Homo sapiens
Source: Enrichr library LINCS L1000 Chem Pert
Set type: genes differentially expressed after treatment with a drug or compound
Resource: https://clue.io/

Up-regulated or higher (81):
- AASS (aminoadipate-semialdehyde synthase)
- ABCA1 (ATP binding cassette subfamily A member 1)
- ACTL7A (actin like 7A)
- ADAM23 (ADAM metallopeptidase domain 23)
- ADH5 (alcohol dehydrogenase 5 (class III), chi polypeptide)
- AKAP13 (A-kinase anchoring protein 13)
- AKAP8L (A-kinase anchoring protein 8 like)
- AKAP9 (A-kinase anchoring protein 9)
- ALDOB (aldolase, fructose-bisphosphate B)
- AMZ2 (archaelysin family metallopeptidase 2)
- AP3S2 (adaptor related protein complex 3 subunit sigma 2)
- APOC1 (apolipoprotein C1)
- ASRGL1 (asparaginase and isoaspartyl peptidase 1)
- BSPRY (B-box and SPRY domain containing)
- C2CD5 (C2 calcium dependent domain containing 5)
- C5 (complement C5)
- CAPRIN1 (cell cycle associated protein 1)
- CASP1 (caspase 1)
- CASP8 (caspase 8)
- CBLL1 (Cbl proto-oncogene like 1)
- CCL25 (C-C motif chemokine ligand 25)
- CDHR1 (cadherin related family member 1)
- CEP104 (centrosomal protein 104)
- CEP76 (centrosomal protein 76)
- CFH (complement factor H)
- CLEC16A (C-type lectin domain containing 16A)
- CNTN1 (contactin 1)
- CPA4 (carboxypeptidase A4)
- CRY2 (cryptochrome circadian regulator 2)
- CYP2W1 (cytochrome P450 family 2 subfamily W member 1)
- DDX18 (DEAD-box helicase 18)
- DERA (deoxyribose-phosphate aldolase)
- DICER1 (dicer 1, ribonuclease III)
- DNAH9 (dynein axonemal heavy chain 9)
- DPM2 (dolichyl-phosphate mannosyltransferase subunit 2, regulatory)
- DTL (denticleless E3 ubiquitin protein ligase adapter)
- EHD1 (EH domain containing 1)
- EP300 (EP300 lysine acetyltransferase)
- EPOR (erythropoietin receptor)
- ERG (ETS transcription factor ERG)
- ERLIN1 (ER lipid raft associated 1)
- FABP5 (fatty acid binding protein 5)
- FBL (fibrillarin rRNA 2'-O-methyltransferase)
- FBXO9 (F-box protein 9)
- FNBP1 (formin binding protein 1)
- HDAC6 (histone deacetylase 6)
- HSP90B1 (heat shock protein 90 beta family member 1)
- HSPH1 (heat shock protein family H (Hsp110) member 1)
- IGHM (immunoglobulin heavy constant mu)
- INVS (inversin)
- ITGB3 (integrin subunit beta 3)
- KIF5C (kinesin family member 5C)
- MAIP1 (matrix AAA peptidase interacting protein 1)
- MELK (maternal embryonic leucine zipper kinase)
- MNAT1 (MNAT1 component of CDK activating kinase)
- NREP (neuronal regeneration related protein)
- PHGDH (phosphoglycerate dehydrogenase)
- PKP3 (plakophilin 3)
- POLD4 (DNA polymerase delta 4, accessory subunit)
- POLR1HASP (POLR1H antisense, pseudogene)
- PPP1CC (protein phosphatase 1 catalytic subunit gamma)
- PRKCI (protein kinase C iota)
- PTK2B (protein tyrosine kinase 2 beta)
- PTMA (prothymosin alpha)
- RBM15B (RNA binding motif protein 15B)
- RNF34 (ring finger protein 34)
- SMC1A (structural maintenance of chromosomes 1A)
- SMNDC1 (survival motor neuron domain containing 1)
- SPACA9 (sperm acrosome associated 9)
- SYNGR3 (synaptogyrin 3)
- TLCD3A (TLC domain containing 3A)
- UBQLN2 (ubiquilin 2)
- VWA7 (von Willebrand factor A domain containing 7)
- ZNF586 (zinc finger protein 586)
- ZNF839 (zinc finger protein 839)
- ZNF93 (zinc finger protein 93)
- ZNHIT1 (zinc finger HIT-type containing 1)
- ZNRF4 (zinc and ring finger 4)
- ZP2 (zona pellucida glycoprotein 2)
- ZPBP (zona pellucida binding protein)
- ZRSR2 (zinc finger CCCH-type, RNA binding motif and serine/arginine rich 2)

Down-regulated or lower (65):
ABCE1, ALDH7A1, ANAPC5, APOA1, ARID5B, ASB1, ATG9A, ATP2B1, B3GALT2, BAHCC1, BTC, BUB1, CARHSP1, CASP3, CDC14B, CHRNG, CLDN11, CLINT1, COL4A3, CREB3L1, CTDP1, CYP3A43, DAG1, DDIT4, DDX3X,
DNAH6, EGFR, EIF5B, ELK1, ENPP1, ESS2, EYA2, FAIM, FAM120A, FAM234B, FBLN2, GNAI3, GNAS, GTF2E2, HEBP1, HFE, HLA-DRA, HLTF, HNRNPL, JADE2, LHX2, LPGAT1, LSR, MAPKAPK2, MTMR1,
NPR1, NUS1P3, PLEKHH3, PROM1, PTPRF, PUM2, QTGAL, RECK, SPAG7, STAT5B, TMEM230, TP53BP1, USP14, YRDC, ZNF451

Gene set: CPC006 HA1E 6H-BRD-K52075040-44.4
